Organism: Homo sapiens
Source: Enrichr library Sciplex Drug Perturbation Signatures 2025
Set type: genes differentially expressed after treatment with a drug or compound
Resource: https://jaspar.elixir.no/

Up-regulated or higher (498):
AAK1 ABCC1 ABHD18 ACTG1 ACYP2 ADAMTS14 ADGRB3 ADGRE5 AFDN AFF1 AFF4 AFG2A AGO2 AHI1 AK1 AKAP9 AKR1B10 AKR1C1 AKR1C2 ALDH1A1 ALG3 AMBRA1 ANAPC16 ANK1 ANKRD12
ANKRD28 APPBP2 AQR ARHGAP24 ARHGAP6 ARHGEF12 ARID1A ARID1B ARID4B ARL15 ATG10 ATOSA ATP7B ATXN7 ATXN7L1 BAG1 BICD1 BIRC6 BMP2K BNIP2 BRIP1 BTBD7 C2CD2 CAMKMT CAMSAP2
CAMTA1 CAND1 CAPN15 CASK CCDC6 CCT2 CD2AP CD70 CDC14A CDC42BPA CDC42BPB CDK19 CDKAL1 CDYL CEP128 CERS6 CHD7 CHFR CHST11 CLASP2 CLASRP CLEC16A CLINT1 CLSPN CLSTN1
CLTC CMBL CMC4 CNKSR3 CNOT1 CNOT2 CNST COMT CPEB4 CPED1 CPPED1 CRADD CSNK1A1 CTSD DAPK1 DCAF5 DCAF7 DDX39B DDX6 DENND4A DHX57 DIDO1 DIP2B DMXL2 DNAAF9
DNM2 DNM3 DNPEP DOCK11 DSPP E2F3 EDEM3 EIF2AK1 EIF2S1 EIF3D ELOVL6 ELP4 EMSY ENOSF1 EPB41 EPS15 ERBIN ERC1 ERCC6 ESYT2 EVI5 EXTL2 FAM13A FAM13B FARS2
FBXL13 FBXO31 FER FNBP1 FNDC3B FOXJ3 FOXP1 FRYL FTL FTO FYCO1 GAB2 GABRG3 GALNT2 GALNT6 GATAD1 GDE1 GDI2 GDNF GGA1 GGNBP2 GIT2 GNAQ GNGT1 GOLGA3
GOLGA4 GOLIM4 GPBP1L1 GPC5 GPHRA GTF2I GTF2IRD1 GTF3C1 GYS1 HECTD4 HERC1 HERC4 HIVEP1 HOMER1 HPCAL1 HSPA4 HYCC2 IGF2BP3 IGFBP4 IMMP2L INPP4B INPP5B INTS6 INTS9 ITFG1
JMJD1C KATNIP KDM1A KIAA1328 KIF21A KIF2A KIFC3 KLHL18 KLHL23 KLHL24 KMT2C KMT2D KRT19 KRT8 LATS1 LCLAT1 LGR4 LIMA1 LMBR1 LMO2 LRBA LRCH3 LRIG1 LRP6 LSM12
MACO1 MACROD1 MAD1L1 MADD MAML2 MAN2C1 MAP2K5 MAP3K5 MAPK8 MARCHF5 MARK3 MASTL MAU2 MAX MBNL2 MDN1 MED13L MFSD11 MIB1 MICU1 MIER1 MKLN1 MLLT10 MMAB MORC2
MPC2 MPHOSPH9 MRPL1 MTHFR MTMR3 MTREX MUSK MYCBP2 MYH9 MYO18B MYO19 MYO1D MYO3B MYO9A N4BP2 NBAS NBR1 NCAM2 NDUFS1 NDUFS6 NEMF NETO2 NIPAL3 NKTR NMNAT1
NPC1 NPRL3 NQO1 NR2C2 NR6A1 NUDT4 NUFIP2 NUMA1 NUP98 OARD1 OGT OLA1 OPA3 P2RX1 P4HA1 PARD6B PCDHB16 PCMT1 PDE3B PDLIM5 PDZD8 PEAK1 PEX14 PHF14 PHIP
PHTF2 PIAS1 PIGL PIGU PIK3C2A PIK3CB PIP4K2A PKM PLA2G12A PLCL1 PLD3 PLEKHA5 PLEKHB2 PLOD3 PMM2 POFUT3 POLE2 POLR2A POLR2L PON2 PPARA PPM1B PPM1D PPM1E PPP1R12B
PPP2R3C PPP2R5C PPP4R3B PRKN PRKRIP1 PROS1 PRPF38B PRPF8 PRRC2B PSMA1 PSMB1 PSMC2 PTGER3 PTGES2 PTGES3 PUM1 R3HDM2 RAB18 RAB1A RAB31 RALA RANBP9 RAPGEF2 RBM26 RCOR1
RERE RHAG RIC1 RICTOR RNF138 RNF149 RNF216 ROBO2 RP9 RPL22 RPL37 RPS6KA3 RPS6KA5 RPS6KB1 RPS6KC1 RRAS2 RSRC1 RSU1 RYBP SAE1 SAMD4B SCAI SCAP SCFD1 SCFD2
SDCCAG8 SEC31A SEMA3C SENP6 SEPTIN11 SETD2 SFI1 SFMBT2 SH3BGRL SHARPIN SIK3 SIMC1 SIPA1L1 SLC23A1 SLC25A12 SLC25A13 SLC25A17 SLC2A13 SLC35E1 SLC35G2 SLC39A6 SLCO2B1 SMAD2 SMARCC1 SMARCC2
SMCHD1 SMG5 SMIM14 SMYD3 SNX14 SNX29 SNX4 SNX6 SNX9 SOCS4 SORBS1 SORT1 SOS1 SOX6 SP3 SP4 SPAG9 SPATS2 SPG7 SREBF2 SRPK2 SRSF7 SSBP2 SSH2 ST3GAL2
ST8SIA6 STARD7 STAT5A STAU1 STAU2 STK24 STK38 STK40 STRBP STX8 STXBP5 SYMPK SYNJ1 SYT1 TACC1 TAF3 TAOK3 TBC1D20 TBC1D22B TBC1D5 TBCA TBCE TCEA1 TCF12 TCF20
TDG TDRD3 TEC TFF1 THSD4 TLK1 TMEM108 TMEM63A TMEM69 TMF1 TNFRSF1A TNIK TOP3B TOP6BL TOR1AIP2 TRA2B TRIM27 TRIM33 TSPAN14 TTBK2 TTC28 TUSC3 TXLNG TXNDC12 TXNL4A
UBA6 UBE2D2 UBE2E1 UBE2H UBE2R2 UBE4A UBR3 UBXN4 UIMC1 USP24 USP33 USP8 VCP VIRMA VPS13B VPS41 VPS8 VWA8 WASF2 WASL WDR25 WNK1 WRN WT1 WWOX
XPO1 XPO6 XRN1 ZCCHC7 ZDHHC14 ZDHHC17 ZFAND6 ZFC3H1 ZFPM2 ZFX ZMYM4 ZMYND8 ZNF148 ZNF236 ZNF398 ZNF407 ZNF431 ZNF518A ZNF565 ZNF75D ZNRF1 ZRANB2 ZYG11B

Down-regulated or lower (499):
SERINC5, XKR3, CCNI, MVD, CENPF, DDIT4, PTPN7, TUG1, LARP1B, DEK, GNPAT, ZNF280B, SLC6A6, FANCI, JAK2, ECPAS, CALU, UBE3A, AHNAK, PCDH9, TOMM20, GGT7, ZC3HC1, DHX30, RPS5,
BDP1, SS18, EPHB6, XPO7, SLC6A8, ATRN, EZR, MCM7, IFNAR1, RAB5A, HBG1, NLRP1, RPL38, DYNC1H1, PCSK6, ELOVL5, NIBAN1, YWHAQ, ADAM10, CUX1, FDFT1, CELF1, CNTNAP2, PNISR, UBE4B,
ZNF644, SAMSN1, PCNP, KANSL1, ARHGAP18, HBE1, RPL32, BSG, ASH2L, METTL15, LARP1, ABO, TAC4, COPE, ATAD2, BRI3BP, TNPO3, ZNF292, RNF121, FRRS1, ITPK1, BMAL2, TRIP11, LBR, RPL28,
RB1, GIGYF2, YIPF4, DIS3L2, PNN, EPC2, PBRM1, OGDH, NCKAP1, EP400, IQGAP1, NCAPD3, FHIT, NRF1, IQSEC2, LDAH, NCAPG2, MMS22L, BCAP29, CERT1, BAZ1B, RBM15, SRRM2, FTH1, RAB3GAP2,
FAM193A, NDUFAB1, PPM1G, PSME4, MRTFB, UQCR11, ARHGAP11A, INO80, FLAD1, CALR, RLF, IDI1, TXNRD1, ATF5, SCARB1, QSER1, SF3A3, DLAT, AKAP11, HLCS, BRCA1, DGCR8, USP32, TMEM41A, GAPDH,
ALDH1A2, KIF20B, PTCD3, PRDM10, CENPC, PPP1R12A, PRAME, JARID2, SMC1A, VPS13D, RBBP8, ATAD5, LONP1, CENPP, CTDSPL, LSG1, YTHDF2, PHF3, KIF4A, KIDINS220, TSC22D2, CUL5, HNRNPU, SSR1, TERF2,
CSMD1, NUP58, ST3GAL3, KHDC4, KLHL13, SMAP2, CBX5, RPL15, TMEM230, PMS1, HNRNPK, RELN, SND1, GLO1, FAM133B, TNKS, MACF1, SRSF4, NUP43, BUB1, DIAPH3, GPS2, PMPCA, KMT2E, IGF2R,
RBBP4, FAM20B, ENPP3, HSP90AA1, ORAI2, GSE1, TOP2A, RAB11FIP1, LDHA, LRRC8B, ATP2B1, UBE2L3, SEH1L, PTK2, ZFR, PRDX5, YWHAB, FAM117A, KDELR1, RFWD3, PRRC2C, POLA2, RBFOX2, EIF2S3, ZFAND3,
RPS18, MAP3K2, CDC37, SEC24B, KIF14, LRIF1, RTN4, LARP4B, SEC24D, CRKL, BICRAL, DSG2, TRAF3, SFSWAP, MTPN, KLHDC10, ZNF655, CDC45, ASCC3, MKI67, RFC2, TAF15, POLK, VIM, NRIP1,
RPS21, TRAK1, SH3D19, ANP32A, HMGA1, NRDC, DHX35, MLEC, KAT6A, URI1, PTBP1, EIF4G3, TRPC4AP, AOPEP, ADGRV1, SDC3, H2BC8, TIMM44, CTBP2, CHD1, YES1, NOC2L, SLC38A1, CRPPA, FBXO42,
PTRH2, PRKCSH, KIAA0319L, GFOD1, SLC2A3, TBC1D23, LAPTM5, PKIB, PKP4, TFCP2, NPAT, RPS10, SUPT6H, CUTA, RACK1, NUP214, ARID4A, CEP85, ZC3H12C, ENO1, EIF4G1, BAZ1A, ABCA7, P4HB, ARFGEF2,
TXNIP, PCSK7, RBM33, L2HGDH, ANKRD17, MTRFR, GALNTL6, WARS1, THRB, SLA2, SSR4, GON4L, CLIC4, DMTF1, TGOLN2, GNAS, SPTBN1, HSP90AB1, ANKFY1, MED13, PRKCA, WAPL, HSPA5, STMN1, AP3D1,
RPL13A, UBR1, MAPK14, PRKCB, TNRC6A, PAFAH1B2, FLNA, RBM3, DTNBP1, EML4, TYW1B, CELF2, USP15, GRB10, RPS3, TTC7B, LEPROT, MAP1B, MICAL3, BARD1, BLTP3A, FAM168B, TIMP1, HNRNPC, EYA3,
HEATR1, YIF1B, MIPOL1, RASSF3, TPR, CEP170, EFTUD2, EIF5AL1, STAT3, SF3B3, RPL30, CREBBP, SSR2, LIN9, TNFAIP8, ATP5F1B, NT5C3A, PRKDC, DHCR7, AP1G1, FASTKD1, RUNX1, TTI1, LCOR, CLASP1,
RPS2, SCAND3, FAM120A, CNTRL, FDPS, ACTN4, ZNF562, RPLP1, MAP7, AP2B1, SRPK1, NUP210, CLCN7, STAG2, TFR2, RPL19, RPL35, ADAMTS3, BUB1B, SLC20A2, SECISBP2L, VHL, COA1, KCTD11, DFFA,
SLC25A37, EIF3I, PCM1, COPA, ITGB1, PPIB, HNRNPD, UBR4, GAPVD1, CREB3L2, CNOT10, BRD4, PIP5K1B, NUP205, GCLM, OGA, IPO7, EGLN3, RPS6, MBD5, NAP1L1, ETFA, UBAP1, FAM178B, NFIB,
CYFIP1, SSBP3, RPS7, KNTC1, HBG2, ZRANB3, CAPZA1, SCN9A, HSPD1, PIF1, XRCC5, PRC1, GTF2F2, TAMM41, TUBB, SLF2, SACK1A, TENM1, FBL, ANO10, ELF2, CCDC57, FGF13, RPRD1A, MARCHF6,
CDCA2, NFIA, VPS72, MSL2, UBE2K, UGGT2, PPM1F, FAF1, RANBP1, SRFBP1, SOAT1, UXS1, IGF2BP2, NFYC, RPLP0, EGFL7, PPP1R8, RBM4, ASPM, VASP, PRMT3, DLK1, ATP2A2, CHD4, SSR3,
GPATCH8, TXN2, MAP4K3, FAM135A, ANTXR2, PDIA6, CDIN1, KDM3B, ACACA, SNX13, CANX, EZH2, TAF1, CARS2, ESRRA, PDCD6IP, TMEM131, NACC2, OSBPL9, DIAPH1, SON, ASH1L, APLP2, RPL11, BCOR,
RPL7A, HSP90B1, URB1, STT3B, UQCRH, SETD5, CDC25C, BCAT1, ASL, TMOD3, THADA, PDS5A, BCL2L1, LDLR, CLIC1, NUP107, MYADM, USP47, MCAM, NDUFAF6, MTR, RPS8, GPHN, CKAP5

Gene set: K562 NINTEDANIB 10NM 24H
